# RRM1

Organism: Homo sapiens
Source: Harmonizome dataset LINCS L1000 CMAP CRISPR Knockout Consensus Signatures
Set type: gene perturbation
Association: gene-gene associations by differential expression of gene A following perturbation of gene B
Measurement: gene expression by L1000 assay

ribonucleotide reductase M1. This gene encodes one of two non-identical subunits that constitute ribonucleoside-diphosphate reductase, an enzyme essential for the production of deoxyribonucleotides prior to DNA synthesis in S phase of dividing cells. It is one of several genes located in the imprinted gene domain of 11p15.5, an important tumor-suppressor gene region. Alterations in this region have been associated with the Beckwith-Wiedemann syndrome, Wilms tumor, rhabdomyosarcoma, adrenocrotical carcinoma, and lung, ovarian, and breast cancer. This gene may play a role in malignancies and disease that involve this region. [provided by RefSeq, Jul 2008] (NCBI Entrez Gene Database, 6240)

Increased expression (250):
IFI27, CDKN1A, MX1, ISG15, IFI6, ATF3, CXCL8, KRT14, IFIT1, ISG20, LTF, S100P, SAT1, IRF7, KRT5, KRT17, XIC, IRF9, SCGB2A1, ATP6V1D, KRT23, IFIT3, CA2, RGCC, SLPI,
NEU1, TUBB2A, RRAGD, UBE2L6, S100A9, IFI44L, TACSTD2, SCGB2A2, S100A8, RSAD2, FABP4, OAS1, KRT7, G0S2, BAMBI, IL1RN, INHBA, ECM1, TNFAIP3, OAS2, IER5, HMOX1, LY96, KLF4, HLA-B,
TRIM29, GADD45A, EGR1, IFIH1, CSTA, CD52, TNIP1, HERC6, MVP, DDIT3, SGK1, KRT6A, IFI44, LAMP3, GPR137B, IFI35, CYB5R1, BASP1, MAP1LC3B, AREG, PMAIP1, FXYD3, S100A7, SERPINB5, CXCL2,
EGR3, TAP1, SP110, TNFSF10, SERPINB2, MAFF, SCGB1D2, GRN, RELB, IL1B, PPP1R15A, FHL2, GPNMB, MLPH, CXCL1, GSTP1, HSPA2, TRIM22, AZGP1, LCN2, TNFRSF10B, PARP12, OPTN, FTH1, SIK1,
MX2, ACTA2, IL6, ADM, CCN2, H2BC5, RIGI, PERP, MIR22HG, RCAN1, CFB, POLDIP2, CYTIP, BTG2, DDX60, PAPSS2, SQSTM1, TUFT1, GPX1, CHAC1, TRIP6, HBEGF, HLA-F, LAMC2, YPEL5,
SAMD9, DUSP5, CD55, TPPP3, PROM1, KRT6B, TIPARP, TSPAN1, TCN1, C3, DCN, PLAUR, CAPN3, PLSCR1, PSMB8, BUD31, KLK10, FILIP1L, SP100, SOD2, CRYAB, HSPH1, FOSB, MDK, ZMAT3,
PDZK1IP1, EVI2A, DNAJB2, RUNX1, HERC5, SERPINE1, IFRD1, MYBPC1, DNAJB9, RASSF2, NUPR1, IFI16, MME, OAS3, RRAD, GDF15, CHST15, ARHGEF2, TSC22D3, LXN, PSAP, LMCD1, BHLHE41, CD59, PIP,
NIBAN1, PSMB9, RRAGC, KLF6, GREM1, HSPA1A, DRC9, RND3, GRAMD2B, VNN1, XBP1, MFAP5, OASL, USP18, WARS1, SDC4, CYBA, FOSL2, SLC3A2, BCL2A1, NR4A1, ARAP2, BTG1, VNN2, IFIT2,
KLF2, TNFAIP6, IRF6, ZC3H12A, ADAMTS5, PLAAT3, H2AC6, ABLIM1, GM2A, UPP1, SLC7A5, LIF, SPRR3, RTP4, PPIF, ARMCX1, SNAI2, NFIL3, LYPD3, JUNB, IL32, HLA-C, TUBA4A, SFRP4, COX7A1,
TMEM140, HSPB8, DYRK3, IFITM1, DSP, RGS2, BIK, TNNC1, ATP6V1E1, SLC31A2, SLC2A10, SPRR2B, PXDC1, THBS2, HECA, HSPA6, WIPI1, PLA2G4C, MITF, CNTN1, CTSK, NFKBIA, CEBPG, KRT16, ATP6V0D1

Decreased expression (249):
RPS4Y1, KIF20A, FABP1, CCNA2, SLC37A4, PLK1, LMNB1, KDM5D, TSEN2, PSRC1, ANP32A, OIP5, SSBP2, OLFM1, NUCKS1, PRKCA, PTCH1, EIF1AY, HMGB1, BCHE, SPC25, SNX7, PCP4, SRSF1, NEK2,
NR2F1, DLGAP5, AURKA, RAD23B, ANP32E, ASPM, LGR4, IPO5, IARS2, SNRPA, CDC20, ELP1, HNRNPR, KIF18B, HNRNPA2B1, AGPAT5, CDCA3, RRS1, OLFM4, IGFBP1, DPYD, CCNB2, ADARB1, MATN2, NEIL3,
SLC3A1, KIF11, BIRC5, NREP, MYBL1, IMPA2, PRC1, KLHL23, PBK, MAD2L1, CENPF, CRLF1, EIF4G1, MAGEA12, PARPBP, ELOVL6, APOB, MAGEA3, APOA2, NETO2, DHFR, LBR, BUB1, NDC80, MCM3AP-AS1,
SEPHS1, BCLAF1, GAL, LAPTM4B, HMGN5, NPM3, DLEU1, UGT2B17, KIF23, TMEM158, RTN1, PIMREG, FOXM1, CHEK1, GPSM2, SORD, GPM6A, SORL1, PCK1, NMU, HADHA, KIF14, GAP43, SLC27A2, NRN1,
EFEMP1, CCNF, SMAD6, FBXO5, FASN, ARHGAP11A, SLC25A15, SLC2A4RG, PRMT2, CEP55, LSM5, ANP32B, CHKB, FAM13A, VANGL1, TOP2A, TMA16, DBF4, NCAPD3, DEPDC1, GABRE, RHOBTB3, NELL2, TBL1XR1, TAF9B,
PBX1, CD320, HNRNPA0, TMT1A, SKP2, DKC1, MRPL3, ADGRG6, IGFBP5, HMGN4, TARDBP, DDHD2, PSMD10, MCTP2, HMGB2, HNRNPD, ID1, EML4, LMNB2, UNG, GANAB, ISL1, USP7, CAAP1, SLC27A5,
RPIA, CBX5, C2orf68, HMMR, TRIP13, SOCS5, PRKDC, IGF2BP3, PAXIP1, TBL1X, ACACA, NUP54, ADGRA3, USP9Y, WT1, NUDT6, NUP160, POLR3G, HNRNPA3, LGALS13, SI, REG3A, FANCL, S100B, NEUROD1,
ARB2A, PAICS, LRP8, FAM120A, KIF18A, PRIM1, KIF15, KDM1A, EPHB2, KIF4A, AHSG, CDC25C, TMEM164, GTSE1, NFIB, RSBN1, CKAP2, TSPAN7, PAFAH1B1, DEFA5, SCAMP1, C1QBP, MPZL2, USP1, RPS5,
CPS1, PCSK1, PRUNE2, SMARCA4, SNX1, BMP4, MYO5C, DCHS1, PPA2, SLC26A2, RXRA, NUDT21, NTS, FUBP1, DHRS11, SDHAF3, ACO1, G3BP1, CBX3, B3GNT1, ACOX2, DSCC1, XPO7, SLCO1B3, TMEM109,
NANOG, ZMIZ1, CROCCP2, C11orf71, EPHX2, RBMX, YEATS4, CCNI, RCN2, TIMP3, APOC3, ADORA2B, GTF2I, THAP11, NME4, METAP1, SPDL1, MEIS2, ZBED8, ZNF22, MCM3, RAD21, HMGB3, TNC

Link: https://ncbi.nlm.nih.gov/gene/6240
